Increased/decreased drug resistance in hTERT-RPE1, Dexrazoxane (ICRF-187) 25.0 µM
Homo sapiens, BioGRID ORCS

KO of genes with a negative Z-score confers sensitivity to drug KO of genes with a positive Z-score confers resistance to drug

Cells: hTERT-RPE1 (Retinal Pigment Epithelium Cell Line)
Setup: Drug Exposure, 18 Days, Dexrazoxane (ICRF-187) 25.0 µM
Phenotype: response to chemicals
Library: TKOv2 (CRISPRn, knockout, Cas9)
Format: Pool, positive and negative selection
Genes scored: 17306
Analysis: DrugZ
Hit criterion: Score.1 (Z-score) < -3.0 OR Score.1 (Z-score) > 6.0
Study: Olivieri M (2020), PMID 32649862

Hits (122):
- NF2 (NF2, moesin-ezrin-radixin like (MERLIN) tumor suppressor): Z-score -15
- KCTD10 (potassium channel tetramerization domain containing 10): Z-score -11.4
- CUL3 (cullin 3): Z-score -10.9
- UBE2M (ubiquitin conjugating enzyme E2 M): Z-score -8.84
- KIRREL1 (kirre like nephrin family adhesion molecule 1): Z-score -8.32
- TDP2 (tyrosyl-DNA phosphodiesterase 2): Z-score -7.83
- TAOK1 (TAO kinase 1): Z-score -7.76
- MCPH1 (microcephalin 1): Z-score -6.64
- EXTL3 (exostosin like glycosyltransferase 3): Z-score -6.4
- LIG4 (DNA ligase 4): Z-score -6.11
- MAP4K4 (mitogen-activated protein kinase kinase kinase kinase 4): Z-score -6.11
- FRYL (FRY like transcription coactivator): Z-score -5.78
- PAXIP1 (PAX interacting protein 1): Z-score -5.75
- NAE1 (NEDD8 activating enzyme E1 subunit 1): Z-score -5.71
- PDCD10 (programmed cell death 10): Z-score -5.7
- CAPZB (capping actin protein of muscle Z-line subunit beta): Z-score -5.69
- PTPN14 (protein tyrosine phosphatase non-receptor type 14): Z-score -5.67
- TSC2 (TSC complex subunit 2): Z-score -5.61
- ANKRD49 (ankyrin repeat domain 49): Z-score -5.45
- PPP1R3B (protein phosphatase 1 regulatory subunit 3B): Z-score -5.3
- IKBKB (inhibitor of nuclear factor kappa B kinase subunit beta): Z-score -5.17
- PPM1F (protein phosphatase, Mg2+/Mn2+ dependent 1F): Z-score -5.16
- TSC1 (TSC complex subunit 1): Z-score -5.07
- NHEJ1 (non-homologous end joining factor 1): Z-score -5.06
- UBE3A (ubiquitin protein ligase E3A): Z-score -5.03
- GNAS (GNAS complex locus): Z-score -4.95
- TIGD3 (tigger transposable element derived 3): Z-score -4.92
- STAG2 (STAG2 cohesin complex component): Z-score -4.84
- CIRBP (cold inducible RNA binding protein): Z-score -4.82
- HMCN1 (hemicentin 1): Z-score -4.81
- AP2S1 (adaptor related protein complex 2 subunit sigma 1): Z-score -4.75
- EXT1 (exostosin glycosyltransferase 1): Z-score -4.71
- STK11IP (serine/threonine kinase 11 interacting protein): Z-score -4.7
- CAND1 (cullin associated and neddylation dissociated 1): Z-score -4.6
- B3GAT3 (beta-1,3-glucuronyltransferase 3): Z-score -4.53
- MMS19 (MMS19 cytosolic iron-sulfur assembly component): Z-score -4.5
- AXIN1 (axin 1): Z-score -4.46
- B3GALT6 (beta-1,3-galactosyltransferase 6): Z-score -4.4
- CYRIB (CYFIP related Rac1 interactor B): Z-score -4.39
- CAST (calpastatin): Z-score -4.33
- HOXB7 (homeobox B7): Z-score -4.31
- CPZ (carboxypeptidase Z): Z-score -4.25
- FXR1 (FMR1 autosomal homolog 1): Z-score -4.22
- ZFX (zinc finger protein X-linked): Z-score -4.21
- LRRC28 (leucine rich repeat containing 28): Z-score -4.18
- KLHL4 (kelch like family member 4): Z-score -4.07
- RALGAPB (Ral GTPase activating protein non-catalytic subunit beta): Z-score -4.02
- CAB39 (calcium binding protein 39): Z-score -3.96
- CEMIP2 (cell migration inducing hyaluronidase 2): Z-score -3.92
- SECISBP2L (SECIS binding protein 2 like): Z-score -3.91
- EXT2 (exostosin glycosyltransferase 2): Z-score -3.84
- JAK3 (Janus kinase 3): Z-score -3.83
- RD3L (RD3 like): Z-score -3.83
- GDPD2 (glycerophosphodiester phosphodiesterase domain containing 2): Z-score -3.81
- AMOTL2 (angiomotin like 2): Z-score -3.8
- TRIM35 (tripartite motif containing 35): Z-score -3.73
- ENC1 (ectodermal-neural cortex 1): Z-score -3.72
- BAZ1B (bromodomain adjacent to zinc finger domain 1B): Z-score -3.72
- EPB41L2 (erythrocyte membrane protein band 4.1 like 2): Z-score -3.71
- UBA3 (ubiquitin like modifier activating enzyme 3): Z-score -3.66
- ABL1 (ABL proto-oncogene 1, non-receptor tyrosine kinase): Z-score -3.66
- CRAMP1 (cramped chromatin regulator 1): Z-score -3.65
- FBXW10B (F-box and WD repeat domain containing 10B): Z-score -3.64
- TGIF2 (TGFB induced factor homeobox 2): Z-score -3.63
- PPP2R2A (protein phosphatase 2 regulatory subunit Balpha): Z-score -3.61
- ACTB (actin beta): Z-score -3.57
- HTATSF1 (HIV-1 Tat specific factor 1): Z-score -3.56
- CHTF18 (chromosome transmission fidelity factor 18): Z-score -3.56
- HTR3D (5-hydroxytryptamine receptor 3D): Z-score -3.55
- THOC1 (THO complex subunit 1): Z-score -3.54
- RMI2 (RecQ mediated genome instability 2): Z-score -3.53
- ZCCHC14 (zinc finger CCHC-type containing 14): Z-score -3.49
- SLFN11 (schlafen family member 11): Z-score -3.49
- APRT (adenine phosphoribosyltransferase): Z-score -3.46
- RNF8 (ring finger protein 8): Z-score -3.43
- CIMIP2C (ciliary microtubule inner protein 2C): Z-score -3.43
- SERINC4 (serine incorporator 4): Z-score -3.4
- PCGF1 (polycomb group ring finger 1): Z-score -3.37
- TAOK2 (TAO kinase 2): Z-score -3.33
- ZDHHC9 (zDHHC palmitoyltransferase 9): Z-score -3.32
- F8 (coagulation factor VIII): Z-score -3.31
- NMUR2 (neuromedin U receptor 2): Z-score -3.3
- TAF13 (TATA-box binding protein associated factor 13): Z-score -3.3
- STIP1 (stress induced phosphoprotein 1): Z-score -3.29
- CTDSPL2 (CTD small phosphatase like 2): Z-score -3.29
- PATL1 (PAT1 homolog 1, processing body mRNA decay factor): Z-score -3.28
- RNF146 (ring finger protein 146): Z-score -3.28
- USP7 (ubiquitin specific peptidase 7): Z-score -3.27
- CRYBB3 (crystallin beta B3): Z-score -3.26
- BCL2L1 (BCL2 like 1): Z-score -3.23
- FBXO32 (F-box protein 32): Z-score -3.23
- GCA (grancalcin): Z-score -3.22
- MAGEA1 (MAGE family member A1): Z-score -3.22
- ARHGAP29 (Rho GTPase activating protein 29): Z-score -3.2
- XRCC4 (X-ray repair cross complementing 4): Z-score -3.19
- GMFB (glia maturation factor beta): Z-score -3.18
- KCNK3 (potassium two pore domain channel subfamily K member 3): Z-score -3.18
- SPNS2 (SPNS lysolipid transporter 2, sphingosine-1-phosphate): Z-score -3.18
- POLH (DNA polymerase eta): Z-score -3.17
- ZPBP2 (zona pellucida binding protein 2): Z-score -3.17
- ARNT (aryl hydrocarbon receptor nuclear translocator): Z-score -3.14
- ATXN2L (ataxin 2 like): Z-score -3.11
- FRMD6 (FERM domain containing 6): Z-score -3.11
- RUNX1 (RUNX family transcription factor 1): Z-score -3.1
- NDUFC1 (NADH:ubiquinone oxidoreductase subunit C1): Z-score -3.1
- EIF3K (eukaryotic translation initiation factor 3 subunit K): Z-score -3.09
- RAD1 (RAD1 checkpoint DNA exonuclease): Z-score -3.08
- RNF185 (ring finger protein 185): Z-score -3.08
- YJU2B (YJU2 splicing factor homolog B): Z-score -3.07
- LHFPL6 (LHFPL tetraspan subfamily member 6): Z-score -3.07
- UGGT1 (UDP-glucose glycoprotein glucosyltransferase 1): Z-score -3.07
- KCTD5 (potassium channel tetramerization domain containing 5): Z-score -3.05
- CNBP (CCHC-type zinc finger nucleic acid binding protein): Z-score -3.05
- NPLOC4 (NPL4 homolog, ubiquitin recognition factor): Z-score -3.03
- NDFIP2 (Nedd4 family interacting protein 2): Z-score -3.03
- NPR3 (natriuretic peptide receptor 3): Z-score -3.03
- FAM217A (family with sequence similarity 217 member A): Z-score -3.02
- OR9A2 (olfactory receptor family 9 subfamily A member 2): Z-score -3.02
- CLIC2 (CLIC family member 2): Z-score -3.02
- TEAD3 (TEA domain transcription factor 3): Z-score -3.02
- CDK10 (cyclin dependent kinase 10): Z-score -3.01
- SLC1A3 (solute carrier family 1 member 3): Z-score -3.01
